# Tirabrutinib (hydrochloride)_NCI-H661

Organism: Homo sapiens
Source: Harmonizome dataset Tahoe Therapeutics Tahoe 100M Perturbation Atlas
Set type: drug perturbation
Association: gene-drug perturbation associations by differential expression of gene following drug perturbation
Measurement: gene expression by RNA-seq

Tirabrutinib (hydrochloride) perturbation in NCI-H661 cell line (Tahoe Therapeutics)

Increased expression (100):
HSP90AB1, GAPDH, HSPA5, FTH1, SPAG9, CDH6, TPT1, FN1, EEF2, RPL19, YWHAE, ERO1A, ADAM9, YBX1, HSP90B1, MDK, EMP1, B2M, BHLHE40, CALR, B4GALT5, PTMA, TOP2A, GNAS, HSP90AA1,
GBE1, EFNA5, ERBB4, AHNAK, LHFPL6, ASPH, RPLP0, DNAJC1, RAD21, KDM3A, ARL6IP1, NDRG1, RAD23B, CD55, PPDPF, CTNNA3, TBL1XR1, P4HA1, GGNBP2, ZC3HAV1, RPS4X, KHDRBS1, MDM2, TAX1BP1, HNRNPC,
PDE4D, FTL, CRISPLD1, GNPDA1, UBR5, FBL, TMSB10, PTPN11, RTN4, MTF2, RAB1A, FBXO11, PTK2, MKLN1, SOX5, PHIP, RPL35A, NAP1L1, RPL31, SLC2A3, RPS24, PPP1R12A, CBX3, PGK1, PSMA7,
WSB1, GNB1, RACK1, EIF3B, YWHAZ, TJP1, GAB2, TRA2A, PRR11, TCEAL9, TUBB, RHOA, DEK, ID2, SOX2, RPL23, CDH10, RPL34, CALM2, SETD5, PLOD2, ANXA2, MRPS30, RPL9, SCD

Decreased expression (100):
- NPM1 (nucleophosmin 1)
- COL5A2 (collagen type V alpha 2 chain)
- VIM (vimentin)
- RALGAPA1 (Ral GTPase activating protein catalytic subunit alpha 1)
- BMPR2 (bone morphogenetic protein receptor type 2)
- CLTC (clathrin heavy chain)
- ZFAND3 (zinc finger AN1-type containing 3)
- DST (dystonin)
- ENAH (ENAH actin regulator)
- HDAC9 (histone deacetylase 9)
- NTM (neurotrimin)
- ITGAV (integrin subunit alpha V)
- H1-4 (H1.4 linker histone, cluster member)
- GPC3 (glypican 3)
- ZNF292 (zinc finger protein 292)
- SNX6 (sorting nexin 6)
- SEMA3C (semaphorin 3C)
- ROBO1 (roundabout guidance receptor 1)
- NEBL (nebulette)
- TAF1D (TATA-box binding protein associated factor, RNA polymerase I subunit D)
- APP (amyloid beta precursor protein)
- HNRNPH3 (heterogeneous nuclear ribonucleoprotein H3)
- FOXP2 (forkhead box P2)
- YES1 (YES proto-oncogene 1, Src family tyrosine kinase)
- OSBPL9 (oxysterol binding protein like 9)
- SFPQ (splicing factor proline and glutamine rich)
- SMYD3 (SET and MYND domain containing 3)
- SRSF11 (serine and arginine rich splicing factor 11)
- RASAL2 (RAS protein activator like 2)
- SUCO (SUN domain containing ossification factor)
- DNAJC5 (DnaJ heat shock protein family (Hsp40) member C5)
- ARB2A (ARB2 cotranscriptional regulator A)
- PDCD5 (programmed cell death 5)
- ZC3H13 (zinc finger CCCH-type containing 13)
- CADM2 (cell adhesion molecule 2)
- HCN1 (hyperpolarization activated cyclic nucleotide gated potassium channel 1)
- HNRNPR (heterogeneous nuclear ribonucleoprotein R)
- SUPT5H (SPT5 homolog, DSIF elongation factor subunit)
- ANKRD12 (ankyrin repeat domain 12)
- H1-5 (H1.5 linker histone, cluster member)
- CSE1L (chromosome segregation 1 like)
- VGLL4 (vestigial like family member 4)
- PDS5A (PDS5 cohesin associated factor A)
- IPO11 (importin 11)
- EIF4G2 (eukaryotic translation initiation factor 4 gamma 2)
- DOCK5 (dedicator of cytokinesis 5)
- DYRK1A (dual specificity tyrosine phosphorylation regulated kinase 1A)
- ANXA1 (annexin A1)
- ACTR3 (actin related protein 3)
- TSC22D2 (TSC22 domain family member 2)
- GPCPD1 (glycerophosphocholine phosphodiesterase 1)
- SFRP4 (secreted frizzled related protein 4)
- KIF4A (kinesin family member 4A)
- SP3 (Sp3 transcription factor)
- ENO1 (enolase 1)
- SIK3 (SIK family kinase 3)
- RSRC1 (arginine and serine rich coiled-coil 1)
- SRSF1 (serine and arginine rich splicing factor 1)
- POTEF (POTE ankyrin domain family member F)
- SMURF2 (SMAD specific E3 ubiquitin protein ligase 2)
- SET (SET nuclear proto-oncogene)
- ZSWIM6 (zinc finger SWIM-type containing 6)
- ZEB2 (zinc finger E-box binding homeobox 2)
- CEP192 (centrosomal protein 192)
- HSPA9 (heat shock protein family A (Hsp70) member 9)
- SMG1 (SMG1 nonsense mediated mRNA decay associated PI3K related kinase)
- HYCC1 (hyccin PI4KA lipid kinase complex subunit 1)
- KIF1B (kinesin family member 1B)
- EZH2 (enhancer of zeste 2 polycomb repressive complex 2 subunit)
- IQGAP1 (IQ motif containing GTPase activating protein 1)
- FNDC3B (fibronectin type III domain containing 3B)
- SMG7 (SMG7 nonsense mediated mRNA decay factor)
- NCOR1 (nuclear receptor corepressor 1)
- MDN1 (midasin AAA ATPase 1)
- STT3B (STT3 oligosaccharyltransferase complex catalytic subunit B)
- ZC3H15 (zinc finger CCCH-type containing 15)
- LATS2 (large tumor suppressor kinase 2)
- MAP2K4 (mitogen-activated protein kinase kinase 4)
- CRY1 (cryptochrome circadian regulator 1)
- SLC38A2 (solute carrier family 38 member 2)
- DPYD (dihydropyrimidine dehydrogenase)
- ROCK2 (Rho associated coiled-coil containing protein kinase 2)
- TXNRD1 (thioredoxin reductase 1)
- MEIS2 (Meis homeobox 2)
- TUT4 (terminal uridylyl transferase 4)
- ZNF608 (zinc finger protein 608)
- PUM2 (pumilio RNA binding family member 2)
- RHEB (Ras homolog, mTORC1 binding)
- USP53 (ubiquitin specific peptidase 53)
- RPS18 (ribosomal protein S18)
- RPS16 (ribosomal protein S16)
- PLPP1 (phospholipid phosphatase 1)
- CAMKMT (calmodulin-lysine N-methyltransferase)
- SHROOM3 (shroom family member 3)
- KIAA1328 (KIAA1328)
- ITSN2 (intersectin 2)
- CTNNB1 (catenin beta 1)
- VAPA (VAMP associated protein A)
- ANKRD33B (ankyrin repeat domain 33B)
- DDX3X (DEAD-box helicase 3 X-linked)
